# AE-09-SG21_1uM

Organism: Homo sapiens
Source: Harmonizome dataset NIBR DRUG-seq U2OS MoA Box Gene Expression Profiles
Set type: drug perturbation
Association: gene-drug perturbation associations by differential expression of gene following drug perturbation
Measurement: gene expression by RNA-seq

Dose=1uM, Tarenflurbil, Antiamyloidogenic Agents;NF-kappaB (NFKB) Modulators;gamma-Secretase Inhibitors targeting PTGS1, PTGS2, APP (Novartis, 92337)

Increased expression (6):
MANBAL, MYL6, RHOG, CD300LB, LGALS3BP, PPDPF

Decreased expression (5):
COX6A1, LAMC3, GUSB, JPT1, TGIF2

Link: https://pubchem.ncbi.nlm.nih.gov/compound/92337
